Gene set: PAX6 KO MOUSE GSE45143 CREEDSID GENE 3098
Species: Mus musculus
Database: Enrichr library TF Perturbations Followed by Expression
Study: GSE45143
Set type: genes differentially expressed after knockdown, knockout, mutation or overexpression of the named gene
Resource: http://www.ncbi.nlm.nih.gov/geo/

Up-regulated or higher (286):
Mcl1, Rps28, Lysmd3, Krt15, Ndufa3, Rps27a, Cox7a2, Rps20, Sdcbp, Mdk, Mgst1, Capns1, MARC2, Ndufa13, Igfbp5, Pgam1, Cox5b, Col18a1, Fstl1, Cryba1, Prnp, NR1I4, Calm2, Rpl27, Plvap,
Gpr180, Cnn3, Cox4i1, Abhd4, Klf6, Sgk1, Lgalsl, Nrep, Pltp, Selenok, Pip4p2, Selenow, Errfi1, Cd164, Ndufc1, Coxfa4, Lamb1, Rpl3, Ndufb6, Calr, Ifitm2, Lgals1, Rpl28, Cdkn1c, Foxc1,
Tmem98, Cald1, Etfb, Crygb, Immp1l, Crybb3, Nnat, Fgfr2, Mitf, Slc3a2, Sec61g, Rps15a, Dmxl2, Fam107b, Gpx1, Rps21, F3, Tyrp1, Tmsb10, Dynlrb1, Crybb1, Pdgfc, Cldn4, Col2a1, Rbm45,
Naca, Gabarapl1, Ttr, Pcp4, Rpl37a, Efemp1, Lamp2, Snap47, Lonrf1, Ifitm3, Rbp1, Cryga, Eif4a2, Rpl22l1, Cryaa, Eif3k, RPS4XP3, Slc4a2, Sh3bgrl3, Serpinh1, Cdc42, Cstb, Clu, Hspb1, Cd24a,
Nop10, Jun, Wls, Psap, Cox6c, Slirp, Abracl, Ccng2, Actc1, Fth1, Tgif1, Uqcrb, Itgb5, Parm1, Cox6b1, Magoh, Dctn3, Cryab, Sdf2, Gyg1, F2r, Cst3, Nckap1, Bmp4, Sqstm1,
Perp, Rdh10, Igf2, Rps29, Elob, Gabarap, Snhg8, Higd2a, Nfkbia, Rhob, Spg21, Rps27l, Eif1, Atp6v0e, Gja1, Atp5mf, Pxn, Tpm4, Anxa2, Mylpf, Apoe, Cited2, Bod1, Krt18, Dsp,
Gpnmb, Atf3, Oca2, Gstp1, Map1lc3b, Tceal8, Atp5pf, Ctsb, Myl12a, Itga6, S100a11, Rab5a, Krt5, Uqcrh, Atp5f1d, Dynll1, Efnb2, Tmsb4x, Emcn, Map1lc3a, Npc2, Gpx8, Hexa, Meg3, Ndufa6,
Oaz1, Tyr, Maged1, Igfbp2, Fkbp9, Pmel, Cnn2, Rpl32, Itm2c, Bri3, Thbs1, Cdh1, Anxa1, Akr1a1, Myl1, Nrp2, Trpm1, Ndufv3, Smdt1, Atp5f1e, Tpt1, Clic1, Ddit4, Sertad1, Ogn, Clk1,
Ccnd2, Atp6v1f, Myl6, Lpar6, Krt8, Tma7, Akap12, Slc6a15, Ndufs5, Tagln, Gsta4, Atp5mc3, Sesn3, Pnrc1, Cox8a, Ctnnb1, Sat1, Uba52, Cyba, Rpl35a, Rbms1, Mest, Smim14, Degs1, Uqcr11,
Bcam, Myrf, Ndufb7, Pdpn, Sdc4, Slc4a5, H19, Hspe1, Lxn, Aldh1a1, Sparc, Ctsl, Esrp1, Crabp1, Pgrmc1, Cd81, Dct, Dnajb9, MT2A, Romo1, Vamp8, Tmem88, Bdh2, Rsrp1, Nab2,
Dusp1, Igfbp3, Laptm4a, Tspan10, Pld3, Appl2, Selenop, Tmem256, Tceal9, Crx, Ppp1r15a, Atp6v0c, Anxa5, Tsc22d1, Srp14, Ubc, B2m, Ackr3, Irf6, Nr4a1, Klhdc8b, Ctsd, Mlana, Arpc3, Chchd10,
Dad1, Btg1, Cyb5a, Stra6, Aplnr, Rplp2, Rpl38, Hspa1b, Rlbp1, Pigp

Down-regulated or lower (248):
Abca5 Ago1 Ahcy Anapc5 Anp32a Anp32b Anp32e Apex1 Arhgdia Atoh7 Banf1 Birc5 C1qbp Cadm1 Ccna2 Ccnb1 Ccnb2 Ccnd1 Cct5 Cct7 Cdc20 Cdca5 Cdca8 Cdk1 Cdk2ap1
Cdt1 Chd7 Ckap2 Ckb Cks2 Cnbp Crabp2 Csde1 Csrp2 Ctbp1 Ctnnd1 Ctps1 Cxxc5 Cyp26a1 Dctpp1 Ddx39b Dek Dkk3 Dnajc9 Dpysl2 Eef1b2 Eef1e1 Eef2 Ehmt1 Eif3a
Eif3d Eif3i Eif4a1 Eif5a Elovl5 Exosc7 Ezh2 Fabp5 Fam98b Fasn Fbl Fbn2 Fbxo5 Fen1 Fgf13 Fkbp3 Foxn4 Fzd5 Gadd45a Gapdh Gas5 Gcsh Gmnn H1f10 H2ax
H2az1 H3c2 H4c3 Hes5 Hes6 Hirip3 Hmgb2 Hmgb3 Hmgcs1 Hnrnpa0 Hnrnpa1 Hnrnpa3 Hnrnpdl Hnrnpf Hnrnpu Hsp90aa1 Hspd1 Hunk Id1 Id2 Idh1 Impdh2 Insm1 Ipo5 Irs1
Itm2a Jpt2 Kars1 Khdrbs3 Kpna2 Larp4b Lbr Ldha Lig1 Llgl1 Lsm3 Lyar Macroh2a1 Mad2l1 Map2k6 Mcm2 Mcm5 Mcm7 Miat Mki67 Mrfap1 Mrpl16 Msh6 Mthfd2 Myb
Mybbp1a Mycn Nap1l1 Nap1l4 Ncaph Nde1 Ndufa1 Necab2 Nelfa Neurog2 Nme2 Nop56 Nop58 Npm1 Nr2e1 Nucks1 Nudc Nudt4 Nutf2 Odc1 Olfm1 Id3 Otub1 Pabpc1 Pabpc4
Pabpn1 Paics Paip2 Pbk Pcbp2 Pcna Pebp1 Pfn1 Pgk1 Phf5a Pkm Plagl1 Plk1 Polr2b Pou4f2 Ppa1 Ppia Prc1 Prim1 Prmt1 Prom1 Prpf19 Psip1 Ptges3 Ptma
Rack1 Ran Ranbp1 Rasl11b Rcc2 Reln Rorb Rpl10 Rpl10a Rpl11 Rpl13a Rpl14 Rpl23 Rpl23a Rpl36 Rpl4 Rpl7 Rpl7a Rplp0 Rps14 Rps2 Rps4x Rps5 Rps8 Rpsa
Rrm1 Rrm2 Ruvbl2 Scg5 Set Sfrp2 Shisa2 Sinhcaf Skil Slc2a1 Slc38a1 Smc4 Snrpd2 Acat2 Sox2 Sqle Srsf4 Srsf5 Stmn1 Stoml2 Sulf2 Sumo2 Tbx2 Tcp1 Tdp2
Tenm3 Tfdp1 Tipin Tkt Top2a Trim28 Tuba1a Tuba1b Tubb3 U2af1 Ube2c Ubr5 Uhrf1 Usp1 Vax2 Vsx2 Wfdc1 Rad51 Ybx1 Ybx3 Ywhae Zc3hav1l Zic1
